# Tucatinib_CHP-212

Organism: Homo sapiens
Source: Harmonizome dataset Tahoe Therapeutics Tahoe 100M Perturbation Atlas
Set type: drug perturbation
Association: gene-drug perturbation associations by differential expression of gene following drug perturbation
Measurement: gene expression by RNA-seq

Tucatinib perturbation in CHP-212 cell line (Tahoe Therapeutics)

Increased expression (100):
- LRFN5 (leucine rich repeat and fibronectin type III domain containing 5)
- MACF1 (microtubule actin crosslinking factor 1)
- VGF (VGF nerve growth factor inducible)
- GBE1 (1,4-alpha-glucan branching enzyme 1)
- HSPA8 (heat shock protein family A (Hsp70) member 8)
- EXT1 (exostosin glycosyltransferase 1)
- CDH10 (cadherin 10)
- TRIO (trio Rho guanine nucleotide exchange factor)
- PPFIBP1 (PPFIB scaffold protein 1)
- ARHGAP9 (Rho GTPase activating protein 9)
- PTPRE (protein tyrosine phosphatase receptor type E)
- HELZ (helicase with zinc finger)
- ASAP1 (ArfGAP with SH3 domain, ankyrin repeat and PH domain 1)
- DST (dystonin)
- ZMIZ1 (zinc finger MIZ-type containing 1)
- APP (amyloid beta precursor protein)
- UBR5 (ubiquitin protein ligase E3 component n-recognin 5)
- SLIT2 (slit guidance ligand 2)
- CLTC (clathrin heavy chain)
- SMAD3 (SMAD family member 3)
- MAP3K1 (mitogen-activated protein kinase kinase kinase 1)
- LPIN1 (lipin 1)
- DNM3 (dynamin 3)
- ITGA2 (integrin subunit alpha 2)
- SEPTIN9 (septin 9)
- MYCN (MYCN proto-oncogene, bHLH transcription factor)
- SF3B3 (splicing factor 3b subunit 3)
- AMOTL1 (angiomotin like 1)
- NFAT5 (nuclear factor of activated T cells 5)
- FMN1 (formin 1)
- RUNX1 (RUNX family transcription factor 1)
- HPCAL1 (hippocalcin like 1)
- AKT3 (AKT serine/threonine kinase 3)
- MEF2A (myocyte enhancer factor 2A)
- LOC112694756 (uncharaterized LOC112694756)
- RPL4 (ribosomal protein L4)
- MAP1B (microtubule associated protein 1B)
- LAMC1 (laminin subunit gamma 1)
- ITPRID2 (ITPR interacting domain containing 2)
- ASPH (aspartate beta-hydroxylase)
- FAM13A (family with sequence similarity 13 member A)
- MBNL1 (muscleblind like splicing regulator 1)
- BICD1 (BICD cargo adaptor 1)
- DPH6 (diphthamine biosynthesis 6)
- LUC7L3 (LUC7 like 3 pre-mRNA splicing factor)
- USP34 (ubiquitin specific peptidase 34)
- DNMBP (dynamin binding protein)
- SOS1 (SOS Ras/Rac guanine nucleotide exchange factor 1)
- EDEM3 (ER degradation enhancing alpha-mannosidase like protein 3)
- RBPJ (recombination signal binding protein for immunoglobulin kappa J region)
- ANO6 (anoctamin 6)
- WDR26 (WD repeat domain 26)
- SLITRK6 (SLIT and NTRK like family member 6)
- ANGPTL4 (angiopoietin like 4)
- HMGA2 (high mobility group AT-hook 2)
- CSNK1A1 (casein kinase 1 alpha 1)
- PTPRK (protein tyrosine phosphatase receptor type K)
- SMG7 (SMG7 nonsense mediated mRNA decay factor)
- ZC3H11A (zinc finger CCCH-type containing 11A)
- RET (ret proto-oncogene)
- FAM107B (family with sequence similarity 107 member B)
- RABGAP1L (RAB GTPase activating protein 1 like)
- ATP2B4 (ATPase plasma membrane Ca2+ transporting 4)
- RCOR1 (REST corepressor 1)
- PALM2AKAP2 (PALM2 and AKAP2 fusion)
- DGKH (diacylglycerol kinase eta)
- SLC38A2 (solute carrier family 38 member 2)
- ACTN1 (actinin alpha 1)
- PEAK1 (pseudopodium enriched atypical kinase 1)
- DDX39B (DExD-box helicase 39B)
- PRKAR1A (protein kinase cAMP-dependent type I regulatory subunit alpha)
- HERC4 (HECT and RLD domain containing E3 ubiquitin protein ligase 4)
- OGT (O-linked N-acetylglucosamine (GlcNAc) transferase)
- RPL3 (ribosomal protein L3)
- FNDC3B (fibronectin type III domain containing 3B)
- NBAS (NBAS subunit of NRZ tethering complex)
- DUSP10 (dual specificity phosphatase 10)
- SOX5 (SRY-box transcription factor 5)
- MALT1 (MALT1 paracaspase)
- NBEA (neurobeachin)
- RAD23B (RAD23 nucleotide excision repair protein B)
- MYH10 (myosin heavy chain 10)
- MGAT5 (alpha-1,6-mannosylglycoprotein 6-beta-N-acetylglucosaminyltransferase)
- WNK1 (WNK lysine deficient protein kinase 1)
- PRRC2B (proline rich coiled-coil 2B)
- NME7 (NME/NM23 family member 7)
- TOP1 (DNA topoisomerase I)
- NF1 (neurofibromin 1)
- CAMK2D (calcium/calmodulin dependent protein kinase II delta)
- SPTBN1 (spectrin beta, non-erythrocytic 1)
- PAPOLA (poly(A) polymerase alpha)
- UBE2O (ubiquitin conjugating enzyme E2 O)
- AAK1 (AP2 associated kinase 1)
- CHD9 (chromodomain helicase DNA binding protein 9)
- NEK1 (NIMA related kinase 1)
- CEMIP2 (cell migration inducing hyaluronidase 2)
- NFKB1 (nuclear factor kappa B subunit 1)
- HUWE1 (HECT, UBA and WWE domain containing E3 ubiquitin protein ligase 1)
- TPM3 (tropomyosin 3)
- ZCCHC7 (zinc finger CCHC-type containing 7)

Decreased expression (100):
- IGF2 (insulin like growth factor 2)
- PTMA (prothymosin alpha)
- LSAMP (limbic system associated membrane protein)
- GAPDH (glyceraldehyde-3-phosphate dehydrogenase)
- DDX1 (DEAD-box helicase 1)
- RPL23 (ribosomal protein L23)
- HSP90B1 (heat shock protein 90 beta family member 1)
- RBMS3 (RNA binding motif single stranded interacting protein 3)
- VIM (vimentin)
- RPL37A (ribosomal protein L37a)
- RPLP1 (ribosomal protein lateral stalk subunit P1)
- RPL35A (ribosomal protein L35a)
- TPT1 (tumor protein, translationally-controlled 1)
- EGR1 (early growth response 1)
- VCL (vinculin)
- TOP2A (DNA topoisomerase II alpha)
- GREM2 (gremlin 2, DAN family BMP antagonist)
- RPS24 (ribosomal protein S24)
- RPS6 (ribosomal protein S6)
- RPL26 (ribosomal protein L26)
- PTPRM (protein tyrosine phosphatase receptor type M)
- ACTG1 (actin gamma 1)
- RPS27A (ribosomal protein S27a)
- RPS12 (ribosomal protein S12)
- RPS19 (ribosomal protein S19)
- NRG1 (neuregulin 1)
- RPL38 (ribosomal protein L38)
- SYT1 (synaptotagmin 1)
- RPS3 (ribosomal protein S3)
- RAD51B (RAD51 paralog B)
- TCF7L2 (transcription factor 7 like 2)
- FTL (ferritin light chain)
- ATRX (ATRX chromatin remodeler)
- RPL31 (ribosomal protein L31)
- RPL34 (ribosomal protein L34)
- FN1 (fibronectin 1)
- DNAH14 (dynein axonemal heavy chain 14)
- TPST1 (tyrosylprotein sulfotransferase 1)
- PDE4D (phosphodiesterase 4D)
- NREP (neuronal regeneration related protein)
- COL3A1 (collagen type III alpha 1 chain)
- PCNX4 (pecanex 4)
- RPL13A (ribosomal protein L13a)
- ROBO2 (roundabout guidance receptor 2)
- RPL37 (ribosomal protein L37)
- TMSB10 (thymosin beta 10)
- MBD5 (methyl-CpG binding domain protein 5)
- RACK1 (receptor for activated C kinase 1)
- CPED1 (cadherin like and PC-esterase domain containing 1)
- LGR5 (leucine rich repeat containing G protein-coupled receptor 5)
- NUFIP2 (nuclear FMR1 interacting protein 2)
- PSD3 (pleckstrin and Sec7 domain containing 3)
- RPL7A (ribosomal protein L7a)
- EIF1 (eukaryotic translation initiation factor 1)
- RPL5 (ribosomal protein L5)
- RPL19 (ribosomal protein L19)
- S100A9 (S100 calcium binding protein A9)
- GPC5 (glypican 5)
- HIF1A (hypoxia inducible factor 1 subunit alpha)
- CENPF (centromere protein F)
- RSL1D1 (ribosomal L1 domain containing 1)
- OSBPL1A (oxysterol binding protein like 1A)
- RPL36 (ribosomal protein L36)
- NAMPT (nicotinamide phosphoribosyltransferase)
- RPS17 (ribosomal protein S17)
- COL1A1 (collagen type I alpha 1 chain)
- LRRFIP1 (LRR binding FLII interacting protein 1)
- RPS2 (ribosomal protein S2)
- NME2 (NME/NM23 nucleoside diphosphate kinase 2)
- RPS27 (ribosomal protein S27)
- IER3 (immediate early response 3)
- MAPK10 (mitogen-activated protein kinase 10)
- RPS29 (ribosomal protein S29)
- RPL12 (ribosomal protein L12)
- FRMD4A (FERM domain containing 4A)
- SEPTIN2 (septin 2)
- PDIA3 (protein disulfide isomerase family A member 3)
- RPS8 (ribosomal protein S8)
- ARID5B (AT-rich interaction domain 5B)
- NAP1L1 (nucleosome assembly protein 1 like 1)
- TPI1 (triosephosphate isomerase 1)
- NUCKS1 (nuclear casein kinase and cyclin dependent kinase substrate 1)
- RBM25 (RNA binding motif protein 25)
- NPM1 (nucleophosmin 1)
- TPM1 (tropomyosin 1)
- BRCA1 (BRCA1 DNA repair associated)
- SOX4 (SRY-box transcription factor 4)
- H3-3B (H3.3 histone B)
- ARHGAP5 (Rho GTPase activating protein 5)
- STK38L (serine/threonine kinase 38 like)
- CNTN4 (contactin 4)
- IL1RAPL1 (interleukin 1 receptor accessory protein like 1)
- NDRG1 (N-myc downstream regulated 1)
- PPIG (peptidylprolyl isomerase G)
- SPAG16 (sperm associated antigen 16)
- KPNB1 (karyopherin subunit beta 1)
- WSB1 (WD repeat and SOCS box containing 1)
- LMNA (lamin A/C)
- HERPUD1 (homocysteine inducible ER protein with ubiquitin like domain 1)
- BMPR2 (bone morphogenetic protein receptor type 2)
